# CPC006 SKM1 6H-nsc 95397-10.0

Organism: Homo sapiens
Source: Enrichr library LINCS L1000 Chem Pert
Set type: genes differentially expressed after treatment with a drug or compound
Resource: https://clue.io/

Up-regulated or higher (145):
ART1, JPT2, ADCYAP1, AQP1, RPL18, BSPRY, AP1M2, B3GALT1, FBXW10B, SLC22A1, HSPH1, PTPRJ, CDH3, KXD1, WNT7A, SSTR3, HOMER2, CYP1A2, UBE2C, CLN3, MVB12B, SMYD3, RFX1, CLDN7, NTRK2,
PRR5, AASS, TFDP1, ETV2, TRIM13, COL11A2, CASKIN2, CDHR1, WSB2, HNF4G, CAPN10, STIMATE, BCL10, WDR7, GTPBP1, SNCA, PTK2B, C5, SMC1A, ESR1, CLBA1, ALDH18A1, GYS1, HSP90B1, ZNF493,
UBQLN2, CCZ1, CTRB2, ALDOB, CFH, ANKRD12, DSG2, PRX, LAP3, RPA2, PLXDC1, PKP3, AMZ2, ASRGL1, BTD, TMEM258, AGPAT2, BCKDK, EP300, AGO2, CT62, RPA1, DPM2, CACNA1D, CEP76,
PKLR, COPZ2, ANK1, FOXD3, DBH, NSUN6, RFC2, CEACAM7, SOX11, AURKA, MELK, CCT8L2, ZNF132, GPR107, IL17RC, LDB3, SPINK2, RFPL2, ERLIN1, C3, CNTN1, LOXL1, AGGF1, CD81, SH3BP5,
ADH5, APOE, DICER1, EMILIN1, RITA1, RREB1, DTL, TMED10, HUS1, SLC19A4P, NREP, CRELD2, ANKRD10, ARID5B, CORO1A, REEP4, SNHG20, CACNA1I, AMDHD2, PMM2, HMX1, SPACA9, PTGES, CPD, IGHM,
RGS5, RNH1, CEP97, XK, DCTD, PLXNA1, CILP, BNC2, AP2S1, GRB7, SLC3A2, BBLN, SYNGR3, RABL6, FPGS, CCL25, EDA2R, CDC42EP1, NPEPL1, C11ORF48

Down-regulated or lower (71):
- ABI2 (abl interactor 2)
- ACKR4 (atypical chemokine receptor 4)
- ACRV1 (acrosomal vesicle protein 1)
- ADAM20 (ADAM metallopeptidase domain 20)
- AFM (afamin)
- ARF1 (ARF GTPase 1)
- ARFRP1 (ARF related protein 1)
- ARL6IP4 (ARF like GTPase 6 interacting protein 4)
- ATF7IP (activating transcription factor 7 interacting protein)
- ATP7A (ATPase copper transporting alpha)
- BAD (BCL2 associated agonist of cell death)
- BAZ1B (bromodomain adjacent to zinc finger domain 1B)
- BCL7A (BAF chromatin remodeling complex subunit BCL7A)
- CAPN9 (calpain 9)
- CEP57 (centrosomal protein 57)
- CFAP68 (cilia and flagella associated protein 68)
- CPNE6 (copine 6)
- CPOX (coproporphyrinogen oxidase)
- CTNNA1 (catenin alpha 1)
- CTSE (cathepsin E)
- CUL3 (cullin 3)
- CUL4B (cullin 4B)
- DHX38 (DEAH-box helicase 38)
- DTNA (dystrobrevin alpha)
- EFHC1 (EF-hand domain containing 1)
- EFNA4 (ephrin A4)
- EPB41L1 (erythrocyte membrane protein band 4.1 like 1)
- FGF2 (fibroblast growth factor 2)
- FXR2 (FMR1 autosomal homolog 2)
- GABBR2 (gamma-aminobutyric acid type B receptor subunit 2)
- GATA3 (GATA binding protein 3)
- GM2A (ganglioside GM2 activator)
- GMDS (GDP-mannose 4,6-dehydratase)
- HAND2 (heart and neural crest derivatives expressed 2)
- HBB (hemoglobin subunit beta)
- HCN2 (hyperpolarization activated cyclic nucleotide gated potassium and sodium channel 2)
- HOOK1 (hook microtubule tethering protein 1)
- HTR3A (5-hydroxytryptamine receptor 3A)
- IGFBP1 (insulin like growth factor binding protein 1)
- KCNB2 (potassium voltage-gated channel subfamily B member 2)
- KIAA0319L (KIAA0319 like)
- KIR3DX1 (killer cell immunoglobulin like receptor, three Ig domains X1 (pseudogene))
- LGI2 (leucine rich repeat LGI family member 2)
- LGR4 (leucine rich repeat containing G protein-coupled receptor 4)
- LOC100499177
- LPGAT1 (lysophosphatidylglycerol acyltransferase 1)
- MRPL19 (mitochondrial ribosomal protein L19)
- MTERF3 (mitochondrial transcription termination factor 3)
- NRAS (NRAS proto-oncogene, GTPase)
- NRG2 (neuregulin 2)
- NRIP1 (nuclear receptor interacting protein 1)
- PAIP1 (poly(A) binding protein interacting protein 1)
- PDPK1 (3-phosphoinositide dependent protein kinase 1)
- PIGF (phosphatidylinositol glycan anchor biosynthesis class F)
- PRR16 (proline rich 16)
- PSMG1 (proteasome assembly chaperone 1)
- QTGAL (queuosine-tRNA galactosyltransferase)
- RAB27A (RAB27A, member RAS oncogene family)
- RUVBL1 (RuvB like AAA ATPase 1)
- RXYLT1 (ribitol xylosyltransferase 1)
- SHTN1 (shootin 1)
- SMNDC1 (survival motor neuron domain containing 1)
- SPEN (spen family transcriptional repressor)
- TGFB1 (transforming growth factor beta 1)
- TSR3 (TSR3 ribosome maturation factor)
- ZNF821 (zinc finger protein 821)
- ZPBP (zona pellucida binding protein)
- ZSCAN12 (zinc finger and SCAN domain containing 12)
- ZSCAN16 (zinc finger and SCAN domain containing 16)
- ZYX (zyxin)
- ZZEF1 (zinc finger ZZ-type and EF-hand domain containing 1)
